Gene set: CPC004 HCC515 24H-ro 31-8220 mesylate-10.0
Species: Homo sapiens
Database: Enrichr library LINCS L1000 Chem Pert
Set type: genes differentially expressed after treatment with a drug or compound
Resource: https://clue.io/

Up-regulated or higher (155):
ACAD8, ADARB1, ADRA1A, AGER, ALOX5AP, ANAPC5, ATOSB, ATP2A3, ATP6V0A1, ATP6V0E1, BBIP1, BCL7C, BIRC3, BRD3OS, BTD, C11orf71, C6orf62, CADM4, CAND1, CAPN10, CAPN6, CCL17, CCNC, CCND2, CD44,
CEP76, CFLAR, CIB2, COPZ1, CORT, COX7C, CPD, CTSZ, CYP2W1, DBP, DDX31, DECR2, DICER1, DLEC1, DTNA, DTX2, DYRK1B, ECHDC2, ESR1, FAM234B, FBXO7, FERMT2, FOXM1, GATD3, GPALPP1,
GRK6, HAVCR1, HHLA1, HIC2, HOMER2, HSPB6, HSPG2, HTR5A, HUNK, HUS1, IBTK, ICAM2, IDH3A, IDH3G, IFNW1, IFT122, IGF2R, IGFALS, IGHM, IL16, IL27RA, IL6ST, INF2, ITGA2B, ITGB3,
ITPK1, ITPR1, KAZN, KBTBD11, KCND3, KCNK5, KHDRBS1, KHDRBS2, KIF18B, KLHL20, KLK13, KPNB1, KRT4, LMO4, LOX, LOXL2, MAP3K3, MARS1, MFNG, MIS18A, MPP3, MTMR7, NEU2, NEUROD6, NOS2,
NOTCH2, NOX4, NPAS2, NPBWR2, NR0B2, NRTN, NSUN6, NUDT18, OSBPL7, OSM, P2RY14, P2RY2, PAX4, PLCE1, PMP22, PNP, PPAN, PPFIBP2, PPP2R5C, PPP2R5D, PRDM5, PRDM9, PREP, PRPF18, PRR14,
PTGES, PTPRJ, RAD50, RBCK1, RNF19B, SASH3, SHTN1, ST3GAL6, SULT1E1, TAF1A, TALDO1, TANC2, TANK, TAX1BP1, TBC1D1, TCF12, TG, TM4SF1, TM9SF1, TMPRSS3, TRPM3, UTP14A, WFDC8, WSB1, XK,
YRDC, ZBTB24, ZNF132, ZNF787, ZNHIT3

Down-regulated or lower (235):
ABCD2, ABCF1, ABCG4, ABHD6, ABLIM1, ACAT1, ACO2, ADAMTS2, ADCY1, ADH5, ADH7, ADO, AFM, AHNAK, AKR1C1, ALDH6A1, AMACR, ANKRA2, ANKRD55, AP5S1, APPBP2, AQP1, AQP8, ARHGAP25, ARHGAP35,
ARHGAP44, ARL1, ASB1, ASGR2, ASIC2, ASMT, ATF6, ATG3, ATP5MJ, ATP5PB, ATP6V1D, ATXN1, ATXN7L1, AUP1, AURKA, B3GALT1, BABAM2, BAD, BCAT1, BECN1, BEX4, BHLHE40, BLOC1S1, BNC2, BNIP3L,
BRF1, BTC, BTG3, C2CD2, CACNB1, CADM4, CALM1, CALML5, CANX, CAPNS1, CAPRIN1, CASKIN2, CASP1, CASP10, CASP3, CASP6, CBR3, CCN2, CCNL2, CCPG1, CCT8, CD6, CD86, CD8A, CDC73,
CDHR1, CDK14, CDKL5, CENPC, CEP83, CEP85, CHD3, CHI3L1, CLASP1, CLDN9, CNIH1, CNN3, CNOT4, CNPPD1, CNPY2, CNTLN, COBLL1, COG4, COL1A1, COL5A1, COMT, COX15, CPNE1, CPS1, CPSF1,
CRB1, CREBBP, CREBZF, CRHR1, CRIM1, CRK, CROCC, CSNK1A1, CSNK1G1, CTSF, CYBB, CYP20A1, CYP3A5, CYRIA, CYTL1, DAXX, DCAF7, DEGS1, DEPDC5, DHRS2, DHRS9, DIAPH1, DKC1, DNAI2, DNAJA3,
DNAJC1, DSP, DUS2, EED, EGR1, ELF5, ELK4, EML3, ERAP1, ESRRA, EXOSC2, EXOSC4, FAM163A, FBRS, FBXO11, FBXW4P1, FERMT2, FGF20, FGFR2, FKBP8, FLOT1, FMO2, FOXA2, FPR3, GABRA4,
GARNL3, GATA3, GBX2, GCAT, GFER, GFI1B, GGCX, GGTLC2, GIP, GJB1, GLUD2, GNA12, GNA15, GOLGA7, GUCY1A2, H2BC5, HADHB, HAND2, HCN2, HEBP1, HEG1, HESX1, HFE, HGD, HGSNAT,
HK3, HLF, HLTF, HOXA10, HRH4, HROB, ICAM1, ILK, IQGAP1, JMJD6, KIF14, LINC00652, LINC01558, LIPA, LSR, MNAT1, NENF, NGRN, NPEPL1, NSG1, OARD1, OXA1L, OXCT1, PAPPA2, PCM1,
PGAP4, PHKB, PLEKHM1, PPAT, PSME2, PUM2, QTMAN, RAI14, RFC5, RPL39L, RPN1, SATB1, SCP2, SDHB, SLC35A1, SMNDC1, SOX11, SOX4, SPR, STAT5B, STK25, SYNGR3, SYPL1, TBP, TIMP2,
TLCD3A, TMCO1, TNFRSF4, TNIP1, TP53BP1, TSPAN3, TXNL4B, UBE3B, YJU2, ZC2HC1C
